NRBP2 knockdown 96h MCF7
Homo sapiens, Enrichr library L1000 Kinase and GPCR Perturbations

Set type: genes differentially expressed after knockdown, knockout, mutation or overexpression of the named gene
Resource: https://clue.io/

Up-regulated or higher (300):
AAGAB, ABCA6, ABHD18, ABL2, ACKR3, ACOT11, ADAM30, ADORA3, ADRB2, AGPAT4, AHCTF1, ALDH1L1, ALDH6A1, AMELX, ANGEL1, AP3B1, APOE, ARHGAP4, ARNT, ASCL3, ASIC3, AVPR1A, AVPR1B, BCAT2, BRME1,
BTNL3, BYSL, C10orf88, C5AR2, CACNA1B, CACNG2, CADPS, CBFA2T3, CCDC90B, CD300A, CDKN2A, CDON, CELP, CEP164, CEP350, CERS2, CFAP43, CFAP46, CFL1, CH25H, CHPF, CHRND, CMTR1, CNMD, CNNM2,
COL19A1, COL8A2, COPE, COX10, CRELD1, CYP17A1, CYP19A1, DCTN4, DDB1, DDIT3, DGCR8, DHX29, DKFZP547G183, DMXL2, DNAJC28, DOC2A, DRD2, E2F3, EBLN2, EDA, EEF1G, EN1, ERCC8, F9, FAM106A,
FAM182A, FAM193A, FGF1, FGF8, FLAD1, FLJ20712, FLJ42627, FOLR2, FOXB1, FOXH1, FOXO4, FRMPD1, FRMPD4, FRYL, GABRB2, GAK, GAS2L1, GCLC, GFOD1, GFRA1, GLRA3, GOSR2, GSDMB, H2AC15, HCRTR1,
HDLBP, HEPH, HLA-DOA, HOXA6, HOXB8, HOXD12, HPGDS, HRH2, HS3ST3B1, HSD17B2, HTN3, ICOSLG, IL6, INTS3, IRGC, KCNA6, KCNE1, KCNG2, KCNJ6, KCNK2, KCNK5, KCNV1, KIF25, KIZ, KLF12,
KLF3-AS1, KLHL21, KNOP1, KRTAP1-1, KRTAP9-9, LCT, LGALS9, LIMS2, LINC03124, LOC730227, LRRC3, LRRC37BP1, LZTS1, MAGIX, MAMLD1, MAP1A, MAP2K4, MAST1, MAT1A, MAU2, MB, MBD1, MCTP1, MED18, MGC2889,
MLLT10, MLST8, MMP27, MOBP, MPV17, MRPS11, MTAP, MUC3A, NAG18, NBR2, NDUFA2, NEURL1, NFIC, NFX1, NLE1, NOTCH1, NTN1, NUCB2, NUDT2, NUDT7, NUP62CL, NXPH4, NYX, OPRD1, OR7A17,
OR7E156P, P2RX2, PAGR1, PCDHA6, PCDHGA11, PCDHGB5, PDE4C, PDE8A, PDHX, PDPN, PHF21A, PICALM, PIWIL2, PLAC1, PLEKHG3, PODNL1, POU3F3, PPARA, PPEF2, PPP1R12A, PPP2R5A, PPP4R4, PRPH2, PRPS1L1, PSMD9,
PTPRT, RAD17, RBM15B, RBMY2FP, RBX1, REEP5, RGS6, RHEB, RIOK2, RNF113A, RNF17, RPL23A, RPL23AP7, RPL30, RPL35A, RPL39, RPL7, RPS23, RRBP1, RSPH6A, RTL10, SDHD, SEC14L5, SEMA6A, SEPTIN4,
SH3PXD2A, SHC3, SIK2, SIK3, SIL1, SIX6, SLC22A7, SLC23A2, SLC24A2, SLC25A28, SLC36A1, SLC38A10, SLC49A3, SLC4A5, SLC52A1, SLC6A9, SMC5, SNAPC3, SNCA, SNHG32, SP3P, SPAM1, SPATA6L, SPHK2, SPRY4,
SSH1, ST18, STARD5, STIP1, STYXL1, SUPT7L, SYNGR4, SZT2, TAC3, TCF12, TFB1M, THRA, TLX3, TNK2, TP53BP1, TRABD, TRIM15, TRMT1, TRMT2A, TRPC6, TRPM6, TULP4, UFL1, ULK1, UTP14A,
VGLL3, VPS53, VSIG4, WDR55, WDR7, WIZ, WNK1, XRCC2, XRCC6, XYLB, YIPF6, ZBTB7A, ZBTB7B, ZDHHC17, ZER1, ZIC1, ZNF157, ZNF224, ZNF302, ZNF480, ZNF500, ZNF518A, ZNF576, ZNF76, ZSWIM1

Down-regulated or lower (300):
ACTR1B, ADAM22, ADAP1, ADCY10, ADCY3, ADCY7, ADGRB2, ADGRF1, AGMAT, AKAP5, AKAP7, ALDH9A1, ALS2CL, ANKS1B, ANP32A, APOBEC1, AREL1, ARHGEF3, ASAP1-IT1, ASF1B, ATF6B, BACE2, BCS1L, BRAP, BRCA2,
BRD3OS, BTBD2, C22orf31, CA5A, CACNB3, CALM2, CAMK2A, CAPZA1, CARM1, CBFB, CCAR2, CCDC181, CCDC198, CCR6, CD6, CDC25A, CDC42, CDC6, CDH3, CDK7, CDKL1, CENPO, CFAP20, CHRDL1, CLASP1,
CNOT1, COA1, COMMD8, COX6C, COX8A, CPNE7, CRYGC, CTSH, CUL4B, CUL5, CYFIP1, CYTH1, DAG1, DARS2, DCBLD2, DEFB1, DHRS7, DHX30, DNTT, DOCK10, DOHH, DPYSL4, DTX3, DUSP3, DUSP4,
E2F8, ECHDC3, EFR3A, EGLN1, ELK4, EPHA1, EPM2AIP1, ERH, ERP29, ETFB, F2RL3, FAAP100, FBXL8, FEV, FOSL1, FSTL4, FUS, FZR1, GABRG3, GAMT, GCA, GDAP1L1, GFM1, GLE1, GMIP,
GNL3, GPAA1, GSTM4, H2BC13, HDAC3, HES2, HMHB1, HOXD10, HPS4, HYAL2, IFT22, IL11RA, IL21, IPPK, ITGAE, JADE1, KCNC4, KHDRBS1, KIF11, KIF15, KIF4A, KIF5B, KIR3DX1, KLHL36, KLK15,
LIMK1, LIN7B, LINC00260, LMAN2, LOC646934, LPAR1, LRCH1, LTA, LTBP3, LY6G6D, MATK, MCF2, MCM3AP, MCM3AP-AS1, MCMBP, MEAF6, MEIS3P1, METTL2B, MEX3D, MIR600HG, MRGBP, MTMR6, MTUS2, MXD3, MYBBP1A,
MYCNOS, MYH3, MYL6, NECAB2, NELFCD, NFE2L2, NIN, NOL3, NOL4, NOL9, NPDC1, NR2C1, NSMF, NUP85, ODAD2, OPRM1, OR3A2, P2RX3, PACSIN3, PAIP1, PASK, PBOV1, PCCB, PCDHA2, PCIF1,
PCYT1B, PDAP1, PDIA6, PDLIM2, PDSS1, PDZK1IP1, PFAS, PGRMC1, PHC3, PHF7, PHTF2, PLAGL2, PLD1, PLEKHG6, PLEKHM2, POLD1, POLR2D, POMP, POMZP3, PPP2R3C, PRKAB1, PRKCA, PRKCH, PRSS3, PSMC3IP,
PSMD14, PSMD7, PSPN, PTGES2, PTPRN, PVT1, QSER1, RAB11A, RAD23B, RAD54B, RBBP9, RBFOX1, RCE1, RFPL2, RHBDL1, RNH1, RPH3A, RPL32, RPP30, RPS5, RUNDC3A, RWDD2B, SC5D, SEPTIN11, SERPING1,
SGCA, SH3GL1, SIX5, SKP2, SLC19A4P, SLC24A1, SLC26A4, SLC4A1AP, SLC52A2, SLC5A2, SLC6A2, SMARCC1, SMARCD2, SNAPC5, SNTB2, SNX6, SOD1, SOX14, SPACA1, SPAG5, SPG7, SPTAN1, SRI, STK16, STMN4,
SUMO1, SVIL, TBC1D13, TBC1D31, TBX10, TENM1, TEX13B, TIAL1, TIMELESS, TLX2, TM7SF3, TMEM121, TMEM156, TMEM184C, TMEM222, TNFAIP3, TNFRSF9, TNFSF12, TNIP3, TNPO3, TOR1AIP1, TRGV5, TRIB2, TRIM24, TRIM33,
TRRAP, TSN, TSPAN31, TUBB6, TYMS, TYW2, UBA3, UBE3C, VAMP7, VAPB, WDR4, WDR70, WNT16, WNT8B, WTAP, YBX1, YBX2, YWHAQ, ZNF16, ZNF3, ZNF37BP, ZNF510, ZNF613, ZP2, ZYX
